Organism: Homo sapiens
Source: Enrichr library RNAseq Automatic GEO Signatures Human
Set type: genes differentially expressed between conditions of a GEO RNA-seq study

Up-regulated or higher (250):
CCNY, MAPKAPK5, LMLN, PEDS1-UBE2V1, NDUFA10, TRIM13, BACE1, KCNB1, ZC3HAV1L, DYNLL2, SIK2, IGF1R, DNASE1, MBD3, RNF32, ARK2C, KLHL42, VAMP3, TPH1, LRRC37A9P, THAP2, ELAC1, TRAT1, CDKN2D, FECH,
KIF3B, BCKDHB, TCHH, IKZF3, STAU2, B4GALT6, ARHGAP31, STXBP1, LMBRD2, MRTFB, SLC35E2B, ZMAT3, SS18, SENP5, TULP4, PPP1R10, HGSNAT, LEAP2, RAG1, SPDYE2, ANKRD36, RNF141, PABIR1, SLC4A4, ZNF468,
SREK1IP1, NF2, KRCC1, USP40, GNL1, ANTXR1, TSPOAP1, CEP78, CCDC92, SLC7A11, PCNX1, RAB23, TAOK1, DPY19L2P2, IL12RB2, TMED4, KLHDC1, DDHD1, TMCC1, SH3PXD2A, CDK6, POLI, CBX5, TRMT5, ARHGEF3,
PLAGL2, ANKRD11, CRIM1, FRS2, TMEM63A, CREB3L2, TNRC18, HYDIN2, STK17B, ZNF124, SAP30L, TPTEP1, PEX5L, DZIP1, ZNF555, ADARB1, MTRFR, TGFBR1, VANGL1, LCT, POLR3D, MYEF2, ANKRD52, GSDMB, GLI3,
CCDC127, FBXW11, DBNL, SLC25A32, MECP2, SNRNP27, MAML1, ZNF583, TYW5, ARHGAP32, PTPRG, SPAG1, AC011043.1, KCNAB1, RP11-468E2.1, LRRK1, ENY2, NHLRC2, RASAL3, DST, RPL15, MAGOHB, CYP4V2, SH3GLB1, ZNF280B,
KATNAL1, DOK3, ELK4, MMS22L, TMX3, PRELID3B, CRK, HLCS, TGFB2, ERP27, ATP2A3, TMEM65, ADAMTS17, CD3G, TRAK2, IRAK1BP1, AMZ2, OAZ3, DERL2, NIN, RNF4, TBC1D20, YES1, DYNLRB1, FBXW2,
CBX6, HSD17B12, H2AZ2, H1-0, LRRC37A3, MBOAT2, PTPN3, HYDIN, ERO1A, GSTA4, RALGPS1, MRS2, DCAF10, PCMTD1, TENT4A, PGBD4P1, TSHZ3, UQCRB, QSER1, NOSTRIN, TFDP2, HERC2P9, PARP6, MDM2, ZMIZ2,
SMAD5, SUGT1, APOLD1, ZNF276, SOAT1, CTD-2104P17.1, RP11-526D8.11, ANKHD1-EIF4EBP3, TTC39C, MPRIP, SLC30A6, FBXO10, CERS6, PMEPA1, IPO9, ZNF337, APOL4, ZFP91-CNTF, SLC36A1, RP11-404O13.4, RUNX2, CHMP3, SYNE2, ADCY3, DR1,
LDLRAD4, GPR180, C2CD3, ZC3H6, DPH3, GM2A, SRGAP2C, DCTN5, NOTCH3, CCDC191, TMOD2, RBM23, HELLS, SESTD1, SRGAP2B, CADM2, LRRC1, EIF4EBP2, BCL9, CUX1, TNRC6C, FZD3, C5, PLA2G12A, CR2,
COX16, SAR1B, STAT4, DAP, PRPF38A, SENP2, ZNF862, THEMIS, RDX, REXO1, E2F7, ADAM9, FTO, SYK, TMEM237, FN1, FKTN, KCND3, RAB22A, TRIM66, RO60, C19orf12, FAM168A, MRPL42, LRRC57

Down-regulated or lower (250):
ABCB10, ABHD5, ABLIM1, ABTB3, ACADM, ACLY, ACOT7, ACTB, ACVR2B, ADA, ADCYAP1, AEBP1, AFF3, AHNAK, ALDH1A2, ALG6, ANKRD27, APBA1, API5, APMAP, APOOL, ARHGDIB, ARHGEF6, ARHGEF7, ARID5B,
ARPIN-AP3S2, ASF1A, ATP11A, ATP6V0E1, AURKA, B4GALT5, BACH2, BCLAF1, BEND4, BID, BRD4, BZW2, C14orf119, C9, CALR, CARNMT1, CCDC117, CCDC88A, CD40LG, CD84, CDK1, CELF2, CERKL, CHD3, CHI3L2,
CLINT1, CNN2, CPT1A, CREG1, CTDSPL, DAB1, DCAF6, DCK, DDX41, DOCK10, DPYSL2, EDEM1, EIF3C, EIF4E3, EIF4G3, EIF5A, ELMO1, ELOVL5, EMB, EPB41, EPB41L2, EPHA3, ETS1, ETV5, ETV6,
FARP2, FDFT1, FGFRL1, FKBP4, FNBP1, FYB1, GALNT7, GAS7, GBP1, GIMAP4, GIMAP5, GIMAP7, GLO1, GLRX, GLUD1, GNAQ, GOLGA8N, GRAP2, GSK3B, GZMA, HHIP, HIPK3, HMGB1, HMGCS1, HMGN5,
HNRNPA1, HNRNPA2B1, HSP90AA1, HSP90AB1, HSPA4, HSPA4L, HSPH1, IARS1, IFI16, IGLL1, IL2RG, IQGAP2, ITGA4, ITM2A, JAM3, KCNH2, KDM5B, KDM5C, KIAA0040, KIF2A, LAMP3, LEO1, LHFPL2, LRRC8C, LRRFIP1,
MAN1A1, MAPK6, MBTD1, MXD1, MXI1, MYADM, MYB, MYC, MYD88, MYO1G, NASP, NBN, NCKAP1L, NDRG1, NEK4, NKX3-1, NOL7, NPC2, NPM1, NR1D1, NR3C1, NUP210, OLA1, P2RY8, PAICS,
PALM2AKAP2, PARK7, PARP14, PCBP1, PCDH9, PDCD4, PDLIM1, PECAM1, PELI2, PHF19, PLAG1, PLCL2, PM20D2, POLR2A, PPIL1, PPM1E, PPM1H, PPT1, PRKACB, PSAT1, PSMA6, PTBP3, RABGGTB, RAC2, RAP1GDS1,
RASA3, RCC2, RDH11, RESF1, RHOA, RMND5A, RNF138, RP11-420K14.1, RRBP1, S1PR1, SAMSN1, SATB1, SATB2, SCCPDH, SCP2, SELL, SEPHS2, SEPTIN2, SERINC1, SERINC5, SERPINB8, SH3BGRL, SINHCAF, SLA, SLAMF6,
SLC10A7, SLC38A2, SLC40A1, SMARCA5, SMIM24, SOX4, SPTBN1, SSBP3, ST8SIA4, STAMBPL1, STAT5A, STAT5B, STK26, STT3B, TENT5C, TFRC, TIFA, TIMP2, TMED7, TMSB4X, TMX1, TNPO1, TOMM20, TOP2A, TOP2B,
TPM4, TSPAN7, TTC28, TUBA1A, TUBA1B, TUBB4A, UBE2J1, UHMK1, USP1, USP9X, VAV3, VMA21, VWA5A, WASHC2A, XAF1, ZFR, ZMPSTE24, ZNF100, ZNF107, ZNF117, ZNF254, ZNF43, ZNF521, ZNF714, ZSWIM6

Gene set: Short Isoform Engaging Complexes GSE100266 1
Study: GSE100266
